Organism: Homo sapiens
Source: Harmonizome dataset Tahoe Therapeutics Tahoe 100M Perturbation Atlas
Set type: drug perturbation
Association: gene-drug perturbation associations by differential expression of gene following drug perturbation
Measurement: gene expression by RNA-seq

Increased expression (100):
- HSPA5 (heat shock protein family A (Hsp70) member 5)
- ZNF292 (zinc finger protein 292)
- ZEB1 (zinc finger E-box binding homeobox 1)
- ECT2 (epithelial cell transforming 2)
- TPT1 (tumor protein, translationally-controlled 1)
- TOP2A (DNA topoisomerase II alpha)
- NFAT5 (nuclear factor of activated T cells 5)
- ERO1A (endoplasmic reticulum oxidoreductase 1 alpha)
- MT2A (metallothionein 2A)
- SMC4 (structural maintenance of chromosomes 4)
- HSP90B1 (heat shock protein 90 beta family member 1)
- CDC73 (cell division cycle 73)
- PABPC1 (poly(A) binding protein cytoplasmic 1)
- RNF145 (ring finger protein 145)
- ARL6IP1 (ARL6 interacting reticulophagy regulator 1)
- KDM3A (lysine demethylase 3A)
- NAV2 (neuron navigator 2)
- ITGB1 (integrin subunit beta 1)
- QKI (QKI, KH domain containing RNA binding)
- CRIM1 (cysteine rich transmembrane BMP regulator 1)
- ANLN (anillin, actin binding protein)
- MARCHF6 (membrane associated ring-CH-type finger 6)
- RFC3 (replication factor C subunit 3)
- NIPBL (NIPBL cohesin loading factor)
- ZFAND3 (zinc finger AN1-type containing 3)
- DUSP6 (dual specificity phosphatase 6)
- IRF2BP2 (interferon regulatory factor 2 binding protein 2)
- RLF (RLF zinc finger)
- LCORL (ligand dependent nuclear receptor corepressor like)
- RBM25 (RNA binding motif protein 25)
- NAP1L1 (nucleosome assembly protein 1 like 1)
- DIAPH3 (diaphanous related formin 3)
- SPRY2 (sprouty RTK signaling antagonist 2)
- ADAM10 (ADAM metallopeptidase domain 10)
- EML4 (EMAP like 4)
- RRM2 (ribonucleotide reductase regulatory subunit M2)
- PDE4D (phosphodiesterase 4D)
- ELF2 (E74 like ETS transcription factor 2)
- NUCKS1 (nuclear casein kinase and cyclin dependent kinase substrate 1)
- UBR5 (ubiquitin protein ligase E3 component n-recognin 5)
- MKLN1 (muskelin 1)
- ROCK1 (Rho associated coiled-coil containing protein kinase 1)
- JMJD1C (jumonji domain containing 1C)
- SCLT1 (sodium channel and clathrin linker 1)
- SSBP2 (single stranded DNA binding protein 2)
- PPP2R5E (protein phosphatase 2 regulatory subunit B'epsilon)
- BNIP3L (BCL2 interacting protein 3 like)
- EZR (ezrin)
- PUM1 (pumilio RNA binding family member 1)
- STK4 (serine/threonine kinase 4)
- TRPM7 (transient receptor potential cation channel subfamily M member 7)
- MORF4L2 (mortality factor 4 like 2)
- ERBIN (erbb2 interacting protein)
- ASPM (assembly factor for spindle microtubules)
- S100A6 (S100 calcium binding protein A6)
- H3-3B (H3.3 histone B)
- RAD21 (RAD21 cohesin complex component)
- RTN4 (reticulon 4)
- RPS3 (ribosomal protein S3)
- CKAP2 (cytoskeleton associated protein 2)
- PDIA6 (protein disulfide isomerase family A member 6)
- TM4SF1 (transmembrane 4 L six family member 1)
- NCOR1 (nuclear receptor corepressor 1)
- TMSB4X (thymosin beta 4 X-linked)
- AHCYL2 (adenosylhomocysteinase like 2)
- SPRY1 (sprouty RTK signaling antagonist 1)
- MAP4K5 (mitogen-activated protein kinase kinase kinase kinase 5)
- CCNI (cyclin I)
- CRY1 (cryptochrome circadian regulator 1)
- GAS2L3 (growth arrest specific 2 like 3)
- ANXA1 (annexin A1)
- PARD3 (par-3 family cell polarity regulator)
- G2E3 (G2/M-phase specific E3 ubiquitin protein ligase)
- PSMD14 (proteasome 26S subunit, non-ATPase 14)
- TPX2 (TPX2 microtubule nucleation factor)
- ZFP36L1 (ZFP36 like 1 zinc finger CCCH-type)
- PPP2R2A (protein phosphatase 2 regulatory subunit Balpha)
- MAP2K1 (mitogen-activated protein kinase kinase 1)
- RSRC2 (arginine and serine rich coiled-coil 2)
- NUP58 (nucleoporin 58)
- AKAP12 (A-kinase anchoring protein 12)
- CNOT6L (CCR4-NOT transcription complex subunit 6 like)
- WAC (WW domain containing adaptor with coiled-coil)
- CENPF (centromere protein F)
- KIF18B (kinesin family member 18B)
- ADD1 (adducin 1)
- USP3 (ubiquitin specific peptidase 3)
- MLLT10 (MLLT10 histone lysine methyltransferase DOT1L cofactor)
- CTBP2 (C-terminal binding protein 2)
- SYNE2 (spectrin repeat containing nuclear envelope protein 2)
- PHIP (PHIP subunit of CUL4-Ring ligase complex)
- MYL12B (myosin light chain 12B)
- PNISR (PNN interacting serine and arginine rich protein)
- TTK (TTK protein kinase)
- ATOSA (atos homolog A)
- RPS24 (ribosomal protein S24)
- ZCCHC8 (zinc finger CCHC-type containing 8)
- NUDT3 (nudix hydrolase 3)
- TAX1BP1 (Tax1 binding protein 1)
- RHEB (Ras homolog, mTORC1 binding)

Decreased expression (100):
- B3GALT1 (beta-1,3-galactosyltransferase 1)
- IMMP2L (inner mitochondrial membrane peptidase subunit 2)
- RPL35A (ribosomal protein L35a)
- GAPDH (glyceraldehyde-3-phosphate dehydrogenase)
- PKM (pyruvate kinase M1/2)
- RPS6 (ribosomal protein S6)
- FHIT (fragile histidine triad diadenosine triphosphatase)
- EGFR (epidermal growth factor receptor)
- MTHFD1L (methylenetetrahydrofolate dehydrogenase (NADP+ dependent) 1 like)
- RPL31 (ribosomal protein L31)
- TJP1 (tight junction protein 1)
- INPP4B (inositol polyphosphate-4-phosphatase type II B)
- AHNAK (AHNAK nucleoprotein)
- KLF3 (KLF transcription factor 3)
- EEF1G (eukaryotic translation elongation factor 1 gamma)
- EEF1A1 (eukaryotic translation elongation factor 1 alpha 1)
- RBMS3 (RNA binding motif single stranded interacting protein 3)
- SRRM2 (serine/arginine repetitive matrix 2)
- SCD (stearoyl-CoA desaturase)
- EEF2 (eukaryotic translation elongation factor 2)
- POTEF (POTE ankyrin domain family member F)
- PDIA3 (protein disulfide isomerase family A member 3)
- GLI2 (GLI family zinc finger 2)
- EFNA5 (ephrin A5)
- HSPD1 (heat shock protein family D (Hsp60) member 1)
- ZMYND8 (zinc finger MYND-type containing 8)
- PYGB (glycogen phosphorylase B)
- RPL3 (ribosomal protein L3)
- GOLGA4 (golgin A4)
- RPL37A (ribosomal protein L37a)
- NBEA (neurobeachin)
- TXNRD1 (thioredoxin reductase 1)
- SHC1 (SHC adaptor protein 1)
- SMC3 (structural maintenance of chromosomes 3)
- ENO1 (enolase 1)
- TBC1D22A (TBC1 domain family member 22A)
- NACA (nascent polypeptide associated complex subunit alpha)
- ONECUT2 (one cut homeobox 2)
- GBE1 (1,4-alpha-glucan branching enzyme 1)
- FLNB (filamin B)
- SQSTM1 (sequestosome 1)
- YEATS2 (YEATS domain containing 2)
- NPAS2 (neuronal PAS domain protein 2)
- BABAM2 (BRISC and BRCA1 A complex member 2)
- MAP3K14 (mitogen-activated protein kinase kinase kinase 14)
- AGAP1 (ArfGAP with GTPase domain, ankyrin repeat and PH domain 1)
- HUWE1 (HECT, UBA and WWE domain containing E3 ubiquitin protein ligase 1)
- P4HB (prolyl 4-hydroxylase subunit beta)
- TTC28 (tetratricopeptide repeat domain 28)
- PICALM (phosphatidylinositol binding clathrin assembly protein)
- ENOX1 (ecto-NOX disulfide-thiol exchanger 1)
- RPL36 (ribosomal protein L36)
- RPLP2 (ribosomal protein lateral stalk subunit P2)
- RPS27 (ribosomal protein S27)
- SLC38A2 (solute carrier family 38 member 2)
- SERPINB1 (serpin family B member 1)
- STAT1 (signal transducer and activator of transcription 1)
- UNC13A (unc-13 homolog A)
- EBNA1BP2 (EBNA1 binding protein 2)
- CAMKMT (calmodulin-lysine N-methyltransferase)
- POLR2A (RNA polymerase II subunit A)
- WARS1 (tryptophanyl-tRNA synthetase 1)
- HM13 (histocompatibility minor 13)
- RPL9 (ribosomal protein L9)
- CLIC4 (CLIC family member 4)
- CITED2 (Cbp/p300 interacting transactivator with ED-rich tail 2)
- PPP1R9A (protein phosphatase 1 regulatory subunit 9A)
- CD47 (CD47 molecule)
- GPHN (gephyrin)
- BMP2K (BMP2 inducible kinase)
- CLIP1 (CAP-Gly domain containing linker protein 1)
- EMP3 (epithelial membrane protein 3 (MAM blood group))
- ARL4C (ARF like GTPase 4C)
- EIF4B (eukaryotic translation initiation factor 4B)
- PLCE1 (phospholipase C epsilon 1)
- ZBTB20 (zinc finger and BTB domain containing 20)
- RPS23 (ribosomal protein S23)
- TMEM165 (transmembrane protein 165)
- CLIP2 (CAP-Gly domain containing linker protein 2)
- PDE10A (phosphodiesterase 10A)
- PTPRG (protein tyrosine phosphatase receptor type G)
- SLC20A2 (solute carrier family 20 member 2)
- HSPA8 (heat shock protein family A (Hsp70) member 8)
- TM9SF4 (transmembrane 9 superfamily member 4)
- USP25 (ubiquitin specific peptidase 25)
- TULP4 (TUB like protein 4)
- RPL21 (ribosomal protein L21)
- DNAJC5 (DnaJ heat shock protein family (Hsp40) member C5)
- CUL5 (cullin 5)
- AGO2 (argonaute RISC catalytic component 2)
- BRAF (B-Raf proto-oncogene, serine/threonine kinase)
- DARS1 (aspartyl-tRNA synthetase 1)
- TMSB10 (thymosin beta 10)
- RFX7 (regulatory factor X7)
- ITGAV (integrin subunit alpha V)
- ATN1 (atrophin 1)
- ALDH1A2 (aldehyde dehydrogenase 1 family member A2)
- RPS19 (ribosomal protein S19)
- ASCC3 (activating signal cointegrator 1 complex subunit 3)
- QSER1 (glutamine and serine rich 1)

Gene list: Saquinavir_SNU-1
Saquinavir perturbation in SNU-1 cell line (Tahoe Therapeutics)
